# BRD-U43867373_-666_MCF7_6.0_h_10.0_um

Organism: Homo sapiens
Source: Harmonizome dataset LINCS L1000 CMAP Signatures of Differentially Expressed Genes for Small Molecules
Set type: small molecule perturbation
Association: gene-small molecule associations by differential expression of gene following small molecule perturbation
Measurement: gene expression by L1000 assay

Increased expression (39):
1060P11.3 CLIC4 COL1A1 COLEC12 CYP51A1 DDIT4 DDR1 DMXL2 FN1 FNBP1 GABBR2 HMGCR HMGCS1 IDI1 IER3 INSIG1 LUM MAOA NEAT1 NFKBIA NRN1 NUPR1 PDE4B PDIA3 POSTN
PRAME RAD23B RAP1GAP SCD SGK1 SH3BP5 SLC2A6 SOD2 SPARC SQLE THBS2 TNFAIP3 TNFAIP6 TSC22D3

Decreased expression (18):
- ADIRF (adipogenesis regulatory factor)
- ATF5 (activating transcription factor 5)
- CDC25A (cell division cycle 25A)
- CEBPA (CCAAT enhancer binding protein alpha)
- CHIC2 (cysteine rich hydrophobic domain 2)
- DKK1 (dickkopf Wnt signaling pathway inhibitor 1)
- DLC1 (DLC1 Rho GTPase activating protein)
- FBXO11 (F-box protein 11)
- GRWD1 (glutamate rich WD repeat containing 1)
- HBEGF (heparin binding EGF like growth factor)
- ID1 (inhibitor of DNA binding 1)
- ID4 (inhibitor of DNA binding 4)
- P4HTM (prolyl 4-hydroxylase, transmembrane)
- PALLD (palladin, cytoskeletal associated protein)
- PDGFA (platelet derived growth factor subunit A)
- PDGFRA (platelet derived growth factor receptor alpha)
- SLC27A2 (solute carrier family 27 member 2)
- SMAD3 (SMAD family member 3)
